LJP006 MCF10A 3H-radicicol-1.11
Homo sapiens, Enrichr library LINCS L1000 Chem Pert

Set type: genes differentially expressed after treatment with a drug or compound
Resource: https://clue.io/

Up-regulated or higher (55):
- ABHD4 (abhydrolase domain containing 4, N-acyl phospholipase B)
- ASNS (asparagine synthetase (glutamine-hydrolyzing))
- ATP1A2 (ATPase Na+/K+ transporting subunit alpha 2)
- BAG3 (BAG cochaperone 3)
- BAMBI (BMP and activin membrane bound inhibitor)
- CACYBP (calcyclin binding protein)
- CADM1 (cell adhesion molecule 1)
- CEP15 (centrosomal protein 15)
- CHORDC1 (cysteine and histidine rich domain containing 1)
- COL5A2 (collagen type V alpha 2 chain)
- COQ8A (coenzyme Q8A)
- CSRP2 (cysteine and glycine rich protein 2)
- DNAJB1 (DnaJ heat shock protein family (Hsp40) member B1)
- DNAJB4 (DnaJ heat shock protein family (Hsp40) member B4)
- ENO2 (enolase 2)
- FXR1 (FMR1 autosomal homolog 1)
- GSTM3 (glutathione S-transferase mu 3)
- HERPUD1 (homocysteine inducible ER protein with ubiquitin like domain 1)
- HLA-DQA1 (major histocompatibility complex, class II, DQ alpha 1)
- HMOX1 (heme oxygenase 1)
- HSPA1A (heat shock protein family A (Hsp70) member 1A)
- HSPA4L (heat shock protein family A (Hsp70) member 4 like)
- HSPA6 (heat shock protein family A (Hsp70) member 6)
- HSPB1 (heat shock protein family B (small) member 1)
- HSPB8 (heat shock protein family B (small) member 8)
- HSPH1 (heat shock protein family H (Hsp110) member 1)
- KRT13 (keratin 13)
- LEF1 (lymphoid enhancer binding factor 1)
- LY6D (lymphocyte antigen 6 family member D)
- MAFB (MAF bZIP transcription factor B)
- MLLT11 (MLLT11 transcription factor 7 cofactor)
- MYCN (MYCN proto-oncogene, bHLH transcription factor)
- NDRG1 (N-myc downstream regulated 1)
- NEFL (neurofilament light chain)
- NELL2 (neural EGFL like 2)
- NHERF1 (NHERF family PDZ scaffold protein 1)
- NOTCH1 (notch receptor 1)
- NOTCH3 (notch receptor 3)
- NR1H2 (nuclear receptor subfamily 1 group H member 2)
- NRCAM (neuronal cell adhesion molecule)
- NUPR1 (nuclear protein 1, transcriptional regulator)
- ODAM (odontogenic, ameloblast associated)
- P4HA2 (prolyl 4-hydroxylase subunit alpha 2)
- PIR (pirin)
- SEL1L3 (SEL1L family member 3)
- SELENOW (selenoprotein W)
- SERPINH1 (serpin family H member 1)
- SPATA20 (spermatogenesis associated 20)
- SPR (sepiapterin reductase)
- SPRR3 (small proline rich protein 3)
- SQSTM1 (sequestosome 1)
- THBS4 (thrombospondin 4)
- TIAM1 (TIAM Rac1 associated GEF 1)
- TMEM97 (transmembrane protein 97)
- WWP1 (WW domain containing E3 ubiquitin protein ligase 1)

Down-regulated or lower (95):
- ABCA8 (ATP binding cassette subfamily A member 8)
- ADRB2 (adrenoceptor beta 2)
- AGTR1 (angiotensin II receptor type 1)
- AKAP12 (A-kinase anchoring protein 12)
- ALCAM (activated leukocyte cell adhesion molecule)
- AMIGO2 (adhesion molecule with Ig like domain 2)
- AOX1 (aldehyde oxidase 1)
- APOD (apolipoprotein D)
- AREG (amphiregulin)
- ARHGAP12 (Rho GTPase activating protein 12)
- AZGP1 (alpha-2-glycoprotein 1, zinc-binding)
- BHLHE40 (basic helix-loop-helix family member e40)
- C3 (complement C3)
- CAV1 (caveolin 1)
- CAV2 (caveolin 2)
- CCN2 (cellular communication network factor 2)
- CLDN8 (claudin 8)
- CLMN (calmin)
- CPM (carboxypeptidase M)
- CYBRD1 (cytochrome b reductase 1)
- DCLK1 (doublecortin like kinase 1)
- DDIT4 (DNA damage inducible transcript 4)
- DLK1 (delta like non-canonical Notch ligand 1)
- DUSP4 (dual specificity phosphatase 4)
- DUSP6 (dual specificity phosphatase 6)
- EGR1 (early growth response 1)
- EGR3 (early growth response 3)
- EPCAM (epithelial cell adhesion molecule)
- EREG (epiregulin)
- F2RL1 (F2R like trypsin receptor 1)
- FAM3C (FAM3 metabolism regulating signaling molecule C)
- FHL2 (four and a half LIM domains 2)
- FOSL1 (FOS like 1, AP-1 transcription factor subunit)
- GSN (gelsolin)
- GSPT1 (G1 to S phase transition 1)
- HES1 (hes family bHLH transcription factor 1)
- HMGA2 (high mobility group AT-hook 2)
- HSD11B1 (hydroxysteroid 11-beta dehydrogenase 1)
- HSD17B11 (hydroxysteroid 17-beta dehydrogenase 11)
- IER3 (immediate early response 3)
- JADE2 (jade family PHD finger 2)
- KLF10 (KLF transcription factor 10)
- LGALS1 (galectin 1)
- LIF (LIF interleukin 6 family cytokine)
- LTF (lactotransferrin)
- MAFF (MAF bZIP transcription factor F)
- MS4A1 (membrane spanning 4-domains A1)
- MT1G (metallothionein 1G)
- MT1H (metallothionein 1H)
- MT1HL1 (metallothionein 1H like 1)
- MT1X (metallothionein 1X)
- MT2A (metallothionein 2A)
- MTSS1 (MTSS I-BAR domain containing 1)
- MYC (MYC proto-oncogene, bHLH transcription factor)
- NFIL3 (nuclear factor, interleukin 3 regulated)
- NFKBIA (NFKB inhibitor alpha)
- NR4A2 (nuclear receptor subfamily 4 group A member 2)
- NR4A3 (nuclear receptor subfamily 4 group A member 3)
- NT5E (5'-nucleotidase ecto)
- OSBPL10 (oxysterol binding protein like 10)
- PALLD (palladin, cytoskeletal associated protein)
- PDGFRA (platelet derived growth factor receptor alpha)
- PDP1 (pyruvate dehydrogenase phosphatase catalytic subunit 1)
- PER1 (period circadian regulator 1)
- PHLDA1 (pleckstrin homology like domain family A member 1)
- PHLDA2 (pleckstrin homology like domain family A member 2)
- PKP2 (plakophilin 2)
- PLAT (plasminogen activator, tissue type)
- PRPF4 (pre-mRNA splicing tri-snRNP complex factor PRPF4)
- PRSS21 (serine protease 21)
- PTGDS (prostaglandin D2 synthase)
- RRAS2 (RAS related 2)
- SCGB1D2 (secretoglobin family 1D member 2)
- SCGB2A1 (secretoglobin family 2A member 1)
- SCGB2A2 (secretoglobin family 2A member 2)
- SCNN1A (sodium channel epithelial 1 subunit alpha)
- SERPINA1 (serpin family A member 1)
- SERPINE1 (serpin family E member 1)
- SOD2 (superoxide dismutase 2)
- TFAP2A (transcription factor AP-2 alpha)
- TGFBR2 (transforming growth factor beta receptor 2)
- TGFBR3 (transforming growth factor beta receptor 3)
- THBS1 (thrombospondin 1)
- TIMP1 (TIMP metallopeptidase inhibitor 1)
- TIPARP (TCDD inducible poly(ADP-ribose) polymerase)
- TLE1 (TLE family member 1, transcriptional corepressor)
- TMC5 (transmembrane channel like 5)
- TMEM176B (transmembrane protein 176B)
- TMX4 (thioredoxin related transmembrane protein 4)
- TNFAIP3 (TNF alpha induced protein 3)
- TOX3 (TOX high mobility group box family member 3)
- TSPAN8 (tetraspanin 8)
- TXNIP (thioredoxin interacting protein)
- UAP1 (UDP-N-acetylglucosamine pyrophosphorylase 1)
- WEE1 (WEE1 G2 checkpoint kinase)
